Gene set: BRD-K23547378
Species: Homo sapiens
Database: Harmonizome dataset LINCS L1000 CMAP Chemical Perturbation Consensus Signatures
Set type: small molecule perturbation
Association: gene-small molecule associations by differential expression of gene following small molecule perturbation
Measurement: gene expression by L1000 assay

Increased expression (154):
RBKS JUN EGR1 PRKCH RELB RIGI NFKB1 HES1 ATAD2B FRS2 CHM ETS1 JUNB TKTL1 PTBP2 APOLD1 SLC6A2 MLH1 SLC12A2 MAL CENPE MKLN1 LTB H2BC11 ERBB4
ARID5B ZNF140 POLR3C STK38L TRIP11 IL23A KMO DOK2 AFF4 SHTN1 ZNF274 BRWD1 SVIL DUSP8 LNPEP COQ6 PRCP PLEKHA8P1 IFNB1 UVRAG NOCT CD3E TIPARP ACKR1 TNFRSF9
RPS6KB2 SEMA3A SOD3 CTNNAL1 RBM5 TNFSF8 HOXC13 SOBP TEX10 FOSL2 KYNU CCL15 DAAM1 REL TRAFD1 FILIP1L IL3RA TNIK TNPO1 ALKBH1 ETV1 ATP7A TOGARAM1 BAZ2B EML1
CA5B PAN2 SOX4 DCBLD2 ING3 ZNF804A TFDP2 NRL H2AC14 LINS1 NFKBIA TTLL5 PLA2G6 RNF25 CFL1 DOP1A ZNF335 CMTR1 TAF7 ACOT9 CSGALNACT1 AKAP3 CLK4 MEIS2 RASA3
PTCH2 WNT4 SSX3 C21orf91 CDK7 REXO5 CLEC2B H1-6 CISH RAB32 RSPH6A PSMC1 CSF2RA ZNF79 PBRM1 RASAL2 ACKR3 TDRD7 SUPT20H KRT9 NFKBIE HSPG2 THUMPD2 NR4A3 ZNF467
GADD45G LRRC17 MAF LYST CSNK1G1 FLRT2 CD5 ZNF410 BLZF1 NFKBIB MED6 GBX1 FER CYP1A1 EPHB2 RPL30 SOX9 ARID4B SCAF8 OASL RPS18 UCHL3 GADD45B TGFB2 CA9
NUP88 DBP ZNF189 TSC22D1

Decreased expression (124):
PSAT1 XPOT MPZL1 TUBG1 SLC1A5 SKP2 PCK2 SGCG PHGDH ANK1 CBS PLIN4 KCNG1 TMEM109 NUCB2 FN3KRP EIF4EBP1 KAZN GRM5 OGG1 RPA1 MTHFD2 MBOAT2 ALDH5A1 ABHD6
JTB IL26 SNHG3 FCHSD2 PYCR1 KDSR NARS1 BRINP1 ZFP64 NUP43 CLDN7 ATP2A2 TCAF1 S100PBP MOCOS CHAC1 GPD1L NAGA KCNB1 OLAH PRPSAP1 ENTREP3 UNG PDE4A SHMT2
RUSC1 FTO ASNS TMEM243 YARS1 PRRC2B C1orf174 VPREB1 KCNV1 CALCB PSG5 KCNK1 NCK2 FAM168A LRRTM4 HAUS5 GRIA3 SCAMP5 MSX2 SPCS3 GFPT1 CADPS TMC7 GSTK1 RAVER2
TMEM268 KCNQ2 ZNF41 SEPTIN9 GTPBP3 WRNIP1 CROCCP3 GMCL1 LOC202181 DNPEP PSG3 MIR600HG TRPC4 PGAP4 ASIC1 CPOX METAP1 GCHFR CTSL INPP4A CLIC1 FKBP11 PMCHL1 PLA2G12A SNX1
AARS1 STAMBPL1 MTMR4 MYF5 SEL1L3 GID8 CLCA4 CDKL1 MRPS18C CTBP1 SMIM2 SLC7A5 STS TBC1D2B ANKRD27 RAB8A RPS6KA2 CNKSR2 SLC39A6 RIPPLY3 WDR45B UBE2L6 AIRIM RAPGEFL1
